Organism: Homo sapiens
Source: Enrichr library LINCS L1000 Chem Pert
Set type: genes differentially expressed after treatment with a drug or compound
Resource: https://clue.io/

Up-regulated or higher (21):
AGT, CAST, CEBPA, CFB, CLU, DPP4, ENPP1, GLUL, HOXA11, MAP2K6, PCP4, PDZK1IP1, PECR, PIK3R1, PRDX2, QPRT, SCD, SEL1L3, SIRT3, TSC22D3, VAV3

Down-regulated or lower (36):
- CD36 (CD36 molecule (CD36 blood group))
- CEACAM6 (CEA cell adhesion molecule 6)
- CYP4B1 (cytochrome P450 family 4 subfamily B member 1)
- DLC1 (DLC1 Rho GTPase activating protein)
- DUSP4 (dual specificity phosphatase 4)
- DUSP5 (dual specificity phosphatase 5)
- EGR1 (early growth response 1)
- EIF5A (eukaryotic translation initiation factor 5A)
- EREG (epiregulin)
- F3 (coagulation factor III, tissue factor)
- FCER1A (Fc epsilon receptor Ia)
- FOSL1 (FOS like 1, AP-1 transcription factor subunit)
- GADD45B (growth arrest and DNA damage inducible beta)
- GALC (galactosylceramidase)
- GPX3 (glutathione peroxidase 3)
- HBEGF (heparin binding EGF like growth factor)
- IER2 (immediate early response 2)
- IER3 (immediate early response 3)
- IFI16 (interferon gamma inducible protein 16)
- JAG1 (jagged canonical Notch ligand 1)
- KCNK1 (potassium two pore domain channel subfamily K member 1)
- KLF10 (KLF transcription factor 10)
- LIMCH1 (LIM and calponin homology domains 1)
- MGAM (maltase-glucoamylase)
- MYC (MYC proto-oncogene, bHLH transcription factor)
- OPN3 (opsin 3)
- PHLDA1 (pleckstrin homology like domain family A member 1)
- SCGB1A1 (secretoglobin family 1A member 1)
- SOBP (sine oculis binding protein homolog)
- SOX11 (SRY-box transcription factor 11)
- SOX9 (SRY-box transcription factor 9)
- TAGLN (transgelin)
- THBS2 (thrombospondin 2)
- TIMP3 (TIMP metallopeptidase inhibitor 3)
- TLR4 (toll like receptor 4)
- TRIB2 (tribbles pseudokinase 2)

Gene list: LJP006 BT20 3H-saracatinib-3.33
